Gene set: CPC006 MDST8 6H-ym-155-0.31
Species: Homo sapiens
Database: Enrichr library LINCS L1000 Chem Pert
Set type: genes differentially expressed after treatment with a drug or compound
Resource: https://clue.io/

Up-regulated or higher (143):
- AASS (aminoadipate-semialdehyde synthase)
- ADAMTS7 (ADAM metallopeptidase with thrombospondin type 1 motif 7)
- ADCY2 (adenylate cyclase 2)
- ADH5 (alcohol dehydrogenase 5 (class III), chi polypeptide)
- ADRA2A (adrenoceptor alpha 2A)
- ADRA2B (adrenoceptor alpha 2B)
- AFF1 (ALF transcription elongation factor 1)
- AKR1B1 (aldo-keto reductase family 1 member B)
- ALDH3A1 (aldehyde dehydrogenase 3 family member A1)
- ALOX5AP (arachidonate 5-lipoxygenase activating protein)
- AMDHD2 (amidohydrolase domain containing 2)
- AQP1 (aquaporin 1 (Colton blood group))
- ARHGAP33 (Rho GTPase activating protein 33)
- ARHGAP35 (Rho GTPase activating protein 35)
- ARID3B (AT-rich interaction domain 3B)
- ARID5B (AT-rich interaction domain 5B)
- ARIH1 (ariadne RBR E3 ubiquitin protein ligase 1)
- ASB8 (ankyrin repeat and SOCS box containing 8)
- ASIC2 (acid sensing ion channel subunit 2)
- ATP11A (ATPase phospholipid transporting 11A)
- ATP13A1 (ATPase 13A1)
- ATP5F1D (ATP synthase F1 subunit delta)
- AURKA (aurora kinase A)
- BAP1 (BRCA1 associated deubiquitinase 1)
- BATF (basic leucine zipper ATF-like transcription factor)
- BBX (BBX high mobility group box domain containing)
- BCL10 (BCL10 immune signaling adaptor)
- BCLAF1 (BCL2 associated transcription factor 1)
- BZW1 (basic leucine zipper and W2 domains 1)
- C11orf71 (chromosome 11 open reading frame 71)
- C5 (complement C5)
- CA4 (carbonic anhydrase 4)
- CACNA1I (calcium voltage-gated channel subunit alpha1 I)
- CACNG4 (calcium voltage-gated channel auxiliary subunit gamma 4)
- CACNG5 (calcium voltage-gated channel auxiliary subunit gamma 5)
- CALU (calumenin)
- CAPN3 (calpain 3)
- CAPRIN1 (cell cycle associated protein 1)
- CARMIL1 (capping protein regulator and myosin 1 linker 1)
- CASQ1 (calsequestrin 1)
- CAV1 (caveolin 1)
- CAV2 (caveolin 2)
- CBFA2T2 (CBFA2/RUNX1 partner transcriptional co-repressor 2)
- CCDC59 (coiled-coil domain containing 59)
- CCR9 (C-C motif chemokine receptor 9)
- CD24 (CD24 molecule)
- CD244 (CD244 molecule)
- CD33 (CD33 molecule)
- CD44 (CD44 molecule (IN blood group))
- CHD7 (chromodomain helicase DNA binding protein 7)
- CLDN7 (claudin 7)
- CLEC16A (C-type lectin domain containing 16A)
- COPZ2 (coat protein complex I subunit zeta 2)
- COX7C (cytochrome c oxidase subunit 7C)
- CPA2 (carboxypeptidase A2)
- CPD (carboxypeptidase D)
- CST8 (cystatin 8)
- DEPDC1 (DEP domain containing 1)
- DERA (deoxyribose-phosphate aldolase)
- DNTTIP2 (deoxynucleotidyltransferase terminal interacting protein 2)
- DPYSL3 (dihydropyrimidinase like 3)
- DSG2 (desmoglein 2)
- DUSP5 (dual specificity phosphatase 5)
- DYNLT1 (dynein light chain Tctex-type 1)
- EHMT1 (euchromatic histone lysine methyltransferase 1)
- EIF4B (eukaryotic translation initiation factor 4B)
- EMC7 (ER membrane protein complex subunit 7)
- EN1 (engrailed homeobox 1)
- ENTREP3 (endosomal transmembrane epsin interactor 3)
- ERG (ETS transcription factor ERG)
- ESR1 (estrogen receptor 1)
- EZH2 (enhancer of zeste 2 polycomb repressive complex 2 subunit)
- FAIM (Fas apoptotic inhibitory molecule)
- FAM131B (family with sequence similarity 131 member B)
- FAM234B (family with sequence similarity 234 member B)
- FBL (fibrillarin rRNA 2'-O-methyltransferase)
- FBXL12 (F-box and leucine rich repeat protein 12)
- FLJ42627 (uncharacterized LOC645644)
- FOXC2 (forkhead box C2)
- FOXG1 (forkhead box G1)
- FOXJ2 (forkhead box J2)
- GFAP (glial fibrillary acidic protein)
- GJB5 (gap junction protein beta 5)
- GLP2R (glucagon like peptide 2 receptor)
- GOLGA2 (golgin A2)
- GPR107 (G protein-coupled receptor 107)
- GPR22 (G protein-coupled receptor 22)
- GPX1 (glutathione peroxidase 1)
- GRIK1 (glutamate ionotropic receptor kainate type subunit 1)
- GRM5 (glutamate metabotropic receptor 5)
- GYS1 (glycogen synthase 1)
- H4C4 (H4 clustered histone 4)
- HCG4B (HLA complex group 4B)
- HDAC6 (histone deacetylase 6)
- HEMK1 (HemK methyltransferase 1, mitochondrial release factors N(5)-glutamine)
- HIGD2A (HIG1 hypoxia inducible domain family member 2A)
- HNF4G (hepatocyte nuclear factor 4 gamma)
- HNRNPAB (heterogeneous nuclear ribonucleoprotein A/B)
- HOMER2 (homer scaffold protein 2)
- HOXB8 (homeobox B8)
- IL13RA1 (interleukin 13 receptor subunit alpha 1)
- ITGA4 (integrin subunit alpha 4)
- JPT2 (Jupiter microtubule associated homolog 2)
- LAP3 (leucine aminopeptidase 3)
- LDAH (lipid droplet associated hydrolase)
- LOXL3 (lysyl oxidase like 3)
- LRPAP1 (LDL receptor related protein associated protein 1)
- LSM14A (LSM14A mRNA processing body assembly factor)
- MARS1 (methionyl-tRNA synthetase 1)
- MBNL1 (muscleblind like splicing regulator 1)
- MYOZ2 (myozenin 2)
- NABP1 (nucleic acid binding protein 1)
- NOP14-AS1 (NOP14 antisense RNA 1)
- NOS3 (nitric oxide synthase 3)
- NPHP4 (nephrocystin 4)
- NPR2 (natriuretic peptide receptor 2)
- NPRL2 (NPR2 like, GATOR1 complex subunit)
- NPTN (neuroplastin)
- NPTX1 (neuronal pentraxin 1)
- OR10H2 (olfactory receptor family 10 subfamily H member 2)
- PAGR1 (PAXIP1 associated glutamate rich protein 1)
- PHKB (phosphorylase kinase regulatory subunit beta)
- PPIL2 (peptidylprolyl isomerase like 2)
- PRAF2 (PRA1 domain family member 2)
- PRCP (prolylcarboxypeptidase)
- PRKX (protein kinase cAMP-dependent X-linked catalytic subunit)
- PTK2B (protein tyrosine kinase 2 beta)
- PTPRF (protein tyrosine phosphatase receptor type F)
- REEP5 (receptor accessory protein 5)
- SMNDC1 (survival motor neuron domain containing 1)
- STX1A (syntaxin 1A)
- TAF4 (TATA-box binding protein associated factor 4)
- TBC1D1 (TBC1 domain family member 1)
- TBC1D9 (TBC1 domain family member 9)
- TDRD3 (tudor domain containing 3)
- TLCD3A (TLC domain containing 3A)
- TMEM97 (transmembrane protein 97)
- UBE2C (ubiquitin conjugating enzyme E2 C)
- UBQLN2 (ubiquilin 2)
- UTP14A (UTP14A small subunit processome component)
- XK (X-linked Kx blood group antigen, Kell and VPS13A binding protein)
- ZC3H7B (zinc finger CCCH-type containing 7B)
- ZXDB (zinc finger X-linked duplicated B)

Down-regulated or lower (52):
- ACOT7 (acyl-CoA thioesterase 7)
- ACOX1 (acyl-CoA oxidase 1)
- ADCY2 (adenylate cyclase 2)
- ADK (adenosine kinase)
- ASS1 (argininosuccinate synthase 1)
- ATXN7L1 (ataxin 7 like 1)
- BIN1 (bridging integrator 1)
- C2 (complement C2)
- CACNB1 (calcium voltage-gated channel auxiliary subunit beta 1)
- CD164 (CD164 molecule)
- CD320 (CD320 molecule)
- CDHR1 (cadherin related family member 1)
- CEBPE (CCAAT enhancer binding protein epsilon)
- CHL1 (cell adhesion molecule L1 like)
- CHRNA5 (cholinergic receptor nicotinic alpha 5 subunit)
- COX7A2 (cytochrome c oxidase subunit 7A2)
- COX7A2L (cytochrome c oxidase subunit 7A2 like)
- CRYZ (crystallin zeta)
- CTTN (cortactin)
- DECR1 (2,4-dienoyl-CoA reductase 1)
- DIAPH1 (diaphanous related formin 1)
- EID1 (EP300 interacting inhibitor of differentiation 1)
- ERLIN1 (ER lipid raft associated 1)
- FBXW7 (F-box and WD repeat domain containing 7)
- FKBP14 (FKBP prolyl isomerase 14)
- FTSJ1 (FtsJ RNA 2'-O-methyltransferase 1)
- GPD2 (glycerol-3-phosphate dehydrogenase 2)
- GYG2 (glycogenin 2)
- HRH3 (histamine receptor H3)
- IGF1R (insulin like growth factor 1 receptor)
- IGFALS (insulin like growth factor binding protein acid labile subunit)
- KRT31 (keratin 31)
- KRT4 (keratin 4)
- LDB3 (LIM domain binding 3)
- LMX1B (LIM homeobox transcription factor 1 beta)
- MSH6 (mutS homolog 6)
- NR5A2 (nuclear receptor subfamily 5 group A member 2)
- PLP1 (proteolipid protein 1)
- PLS3 (plastin 3)
- PLSCR4 (phospholipid scramblase 4)
- PODXL (podocalyxin like)
- PPP1R12B (protein phosphatase 1 regulatory subunit 12B)
- PPP1R15A (protein phosphatase 1 regulatory subunit 15A)
- RAB21 (RAB21, member RAS oncogene family)
- RAB31 (RAB31, member RAS oncogene family)
- RNASEH2A (ribonuclease H2 subunit A)
- SLC29A1 (solute carrier family 29 member 1 (Augustine blood group))
- SLC38A6 (solute carrier family 38 member 6)
- SNX6 (sorting nexin 6)
- SQLE (squalene epoxidase)
- SRPK3 (SRSF protein kinase 3)
- XPNPEP3 (X-prolyl aminopeptidase 3)
